CPC001 HCC515 6H-ici-162,846-10.0
Homo sapiens, Enrichr library LINCS L1000 Chem Pert

Set type: genes differentially expressed after treatment with a drug or compound
Resource: https://clue.io/

Up-regulated or higher (76):
- ABCA5 (ATP binding cassette subfamily A member 5)
- ABCA6 (ATP binding cassette subfamily A member 6)
- ABCE1 (ATP binding cassette subfamily E member 1)
- ACTR5 (actin related protein 5)
- ADCY2 (adenylate cyclase 2)
- ADCYAP1 (adenylate cyclase activating polypeptide 1)
- ADRB3 (adrenoceptor beta 3)
- AOX1 (aldehyde oxidase 1)
- AP1S1 (adaptor related protein complex 1 subunit sigma 1)
- ARHGAP25 (Rho GTPase activating protein 25)
- ARHGAP26 (Rho GTPase activating protein 26)
- ARID4B (AT-rich interaction domain 4B)
- ASAP3 (ArfGAP with SH3 domain, ankyrin repeat and PH domain 3)
- ATN1 (atrophin 1)
- ATXN1 (ataxin 1)
- BICD2 (BICD cargo adaptor 2)
- BID (BH3 interacting domain death agonist)
- BSPRY (B-box and SPRY domain containing)
- CCR9 (C-C motif chemokine receptor 9)
- CD163 (CD163 molecule)
- CD33 (CD33 molecule)
- CDH15 (cadherin 15)
- CEP68 (centrosomal protein 68)
- CFH (complement factor H)
- CFLAR (CASP8 and FADD like apoptosis regulator)
- CHD5 (chromodomain helicase DNA binding protein 5)
- CLU (clusterin)
- COX7A2 (cytochrome c oxidase subunit 7A2)
- CPNE3 (copine 3)
- DEFB1 (defensin beta 1)
- DPF2 (double PHD fingers 2)
- DSP (desmoplakin)
- DTL (denticleless E3 ubiquitin protein ligase adapter)
- ENSA (endosulfine alpha)
- FBXO7 (F-box protein 7)
- IDS (iduronate 2-sulfatase)
- IFNGR1 (interferon gamma receptor 1)
- IGFALS (insulin like growth factor binding protein acid labile subunit)
- INPP5B (inositol polyphosphate-5-phosphatase B)
- IRF5 (interferon regulatory factor 5)
- JMJD7 (jumonji domain containing 7)
- KCNK5 (potassium two pore domain channel subfamily K member 5)
- KRIT1 (KRIT1 ankyrin repeat containing)
- LHCGR (luteinizing hormone/choriogonadotropin receptor)
- LSM14A (LSM14A mRNA processing body assembly factor)
- MARS1 (methionyl-tRNA synthetase 1)
- MELK (maternal embryonic leucine zipper kinase)
- MFNG (MFNG O-fucosylpeptide 3-beta-N-acetylglucosaminyltransferase)
- MIA2 (MIA SH3 domain ER export factor 2)
- MVB12B (multivesicular body subunit 12B)
- NALF2 (NALCN channel auxiliary factor 2)
- NMT1 (N-myristoyltransferase 1)
- NPHP4 (nephrocystin 4)
- NRIP3 (nuclear receptor interacting protein 3)
- OLFML2B (olfactomedin like 2B)
- PDIA5 (protein disulfide isomerase family A member 5)
- PHKB (phosphorylase kinase regulatory subunit beta)
- PMS2P5 (PMS1 homolog 2, mismatch repair system component pseudogene 5)
- PPP1R14B (protein phosphatase 1 regulatory inhibitor subunit 14B)
- PSMD4 (proteasome 26S subunit ubiquitin receptor, non-ATPase 4)
- PTGES (prostaglandin E synthase)
- PTPN21 (protein tyrosine phosphatase non-receptor type 21)
- PUS7L (pseudouridine synthase 7 like)
- SMYD3 (SET and MYND domain containing 3)
- TAX1BP3 (Tax1 binding protein 3)
- TGM4 (transglutaminase 4)
- TMEM144 (transmembrane protein 144)
- TMEM161A (transmembrane protein 161A)
- WASHC3 (WASH complex subunit 3)
- WWC2 (WW and C2 domain containing 2)
- ZNF783 (zinc finger protein 783)
- ZNF787 (zinc finger protein 787)
- ZNF79 (zinc finger protein 79)
- ZNHIT2 (zinc finger HIT-type containing 2)
- ZNHIT3 (zinc finger HIT-type containing 3)
- ZNHIT6 (zinc finger HIT-type containing 6)

Down-regulated or lower (67):
- SEC61A2 (SEC61 translocon subunit alpha 2)
- FMO2 (flavin containing dimethylaniline monoxygenase 2)
- RECK (reversion inducing cysteine rich protein with kazal motifs)
- GFI1 (growth factor independent 1 transcriptional repressor)
- DRD1 (dopamine receptor D1)
- PAN2 (poly(A) specific ribonuclease subunit PAN2)
- PSMC6 (proteasome 26S subunit, ATPase 6)
- CSTF2 (cleavage stimulation factor subunit 2)
- KDELR2 (KDEL endoplasmic reticulum protein retention receptor 2)
- RAB27A (RAB27A, member RAS oncogene family)
- DPM3 (dolichyl-phosphate mannosyltransferase subunit 3, regulatory)
- DYRK1B (dual specificity tyrosine phosphorylation regulated kinase 1B)
- CD7 (CD7 molecule)
- HTRA1 (HtrA serine peptidase 1)
- CD44 (CD44 molecule (IN blood group))
- ABHD2 (abhydrolase domain containing 2, acylglycerol lipase)
- RRN3 (RNA polymerase I transcription factor RRN3)
- BAG4 (BAG cochaperone 4)
- BUB1 (BUB1 mitotic checkpoint serine/threonine kinase)
- MYDGF (myeloid derived growth factor)
- HSD17B12 (hydroxysteroid 17-beta dehydrogenase 12)
- DRD3 (dopamine receptor D3)
- ZNF148 (zinc finger protein 148)
- CYP3A43 (cytochrome P450 family 3 subfamily A member 43)
- DOCK6 (dedicator of cytokinesis 6)
- DHRS2 (dehydrogenase/reductase 2)
- H2BC21 (H2B clustered histone 21)
- ALDH6A1 (aldehyde dehydrogenase 6 family member A1)
- PPIB (peptidylprolyl isomerase B)
- CD164 (CD164 molecule)
- ARHGAP35 (Rho GTPase activating protein 35)
- CDC5L (cell division cycle 5 like)
- BLK (BLK proto-oncogene, Src family tyrosine kinase)
- ABCB6 (ATP binding cassette subfamily B member 6 (LAN blood group))
- CCDC40 (coiled-coil domain 40 molecular ruler complex subunit)
- AREG (amphiregulin)
- ETV5 (ETS variant transcription factor 5)
- ATAD2 (ATPase family AAA domain containing 2)
- CIB2 (calcium and integrin binding family member 2)
- COL8A1 (collagen type VIII alpha 1 chain)
- WDR26 (WD repeat domain 26)
- CCDC33 (coiled-coil domain containing 33)
- ATP7A (ATPase copper transporting alpha)
- CLTB (clathrin light chain B)
- CCHCR1 (coiled-coil alpha-helical rod protein 1)
- C6orf62 (chromosome 6 open reading frame 62)
- BIN3 (bridging integrator 3)
- DNAJC4 (DnaJ heat shock protein family (Hsp40) member C4)
- CRYM (crystallin mu)
- PSMB8 (proteasome 20S subunit beta 8)
- GP2 (glycoprotein 2)
- H2AX (H2A.X variant histone)
- COX5A (cytochrome c oxidase subunit 5A)
- RPL31 (ribosomal protein L31)
- HCG4 (HLA complex group 4)
- SIKE1 (suppressor of IKBKE 1)
- HCG4B (HLA complex group 4B)
- NUS1P3 (NUS1 pseudogene 3)
- CDC34 (cell division cycle 34, ubiquitin conjugating enzyme)
- ITCH (itchy E3 ubiquitin protein ligase)
- PCLAF (PCNA clamp associated factor)
- ATXN7L1 (ataxin 7 like 1)
- DNASE2 (deoxyribonuclease 2, lysosomal)
- NTRK3 (neurotrophic receptor tyrosine kinase 3)
- TMED10 (transmembrane p24 trafficking protein 10)
- CEP135 (centrosomal protein 135)
- AP3S2 (adaptor related protein complex 3 subunit sigma 2)
